Organism: Homo sapiens
Source: Harmonizome dataset LINCS L1000 CMAP Signatures of Differentially Expressed Genes for Small Molecules
Set type: small molecule perturbation
Association: gene-small molecule associations by differential expression of gene following small molecule perturbation
Measurement: gene expression by L1000 assay

Increased expression (138):
COL3A1, KRT13, FBLN1, MUC1, CBLB, TCEAL1, S100A14, TNNC1, SCGB1A1, DNAJB2, CAPN1, GLUL, ABLIM1, C1orf116, RAB40B, RAB25, PDLIM1, NUPR1, RASSF2, WFDC2, VTCN1, MVP, DUSP1, R3HDM4, NEBL,
FHL1, TSC22D3, KRT19, SLC6A8, PROS1, PRSS8, PIK3C2B, TMEM45A, LTBP1, MXRA5, TCEAL4, ST14, CYB5A, TPM1, DCAF6, RABGAP1L, GSE1, IFITM2, ID1, SIRT3, VAV3, PTGES, DEPP1, P4HTM, ADAMTS1,
SYNE2, GJA1, ELF3, DCN, CLU, HSPB8, EFEMP1, PDZK1IP1, SCNN1A, PERP, GSTM3, RARRES1, C1RL, AHNAK2, PDZD2, SOX4, MTSS1, CRABP2, TMOD1, APLP2, GATA3, CSTA, ATP2B4, ASS1, IFI27,
CALCOCO1, 1060P11.3, IGFBP3, IGFBP6, RASGRP1, C1R, BNIP3L, PBXIP1, KRT4, SYNPO, DSP, VGLL1, CLDN7, MME, SPINT1, COL4A5, CFD, S100A7, BEX3, CD55, PNRC1, PPL, H2BC12, MEIS1, SCARB1,
GATA2, PGGHG, OPTN, EFNA1, BLVRB, TAGLN2, SERPINF1, UBE2H, IL1B, PSG5, SLPI, SERPINB2, HMOX1, IFITM1, SPON2, TTC39A, LCN2, FAM117A, TFPI, RAB5B, RETREG1, GSN, KLHL24, SLC34A2, SELENBP1,
HPGD, SPTSSA, DDR1, C1S, CFB, GPNMB, YPEL5, ALDH3A1, IL32, MYL9, SOD2, WIPI1, GADD45B

Decreased expression (127):
STX1A, SNRPG, NT5E, CDKN3, MCM7, CKS1B, DUSP4, BUB1, NETO2, GTSE1, STEAP1, SUV39H1, RPS11, NEK2, SLC20A1, DUSP6, MAP4K4, CDC6, BIRC5, PLK1, CDH2, WWTR1, FOXM1, CEP55, SMC1A,
POLE2, HMGA2, UAP1, FKBP11, AXL, PRIM1, NCAPG, FOSL1, LBR, DLGAP5, CSE1L, TPX2, KIF14, MAD2L1, CCNF, LMNB1, RAC2, UBE2C, SPC25, SPRY2, CDCA8, MKI67, SERPINE2, PHGDH, CDC45,
UPP1, HBEGF, CDC25A, MELK, ANP32B, PCLAF, FEN1, FABP1, TACC3, CCN1, TFAM, CDK1, SMC4, PHLDA1, LAMP5, CENPN, VRK1, DTL, SRGN, UBE2S, EGR3, PRPF4, RRM2, SPATS2L, ANPEP,
SPAG5, MCM5, MCM10, COTL1, HAT1, EGR1, CENPA, NDC80, CXCL1, GMNN, CCNA2, EDNRB, AURKA, CENPU, ZWINT, SLC3A1, KIF18B, H4C3, NCAPH, MCM6, IER3, DBF4, MYBL2, CCNB2, NFIB,
NAV3, PTX3, HMGB2, LSM5, CDC20, GINS2, AREG, DONSON, SHCBP1, TNC, RFC4, SYNJ2, EXO1, HJURP, PSAT1, PARP2, CCND1, ASF1B, NPY, TIPIN, ASPM, GINS1, TYMS, NOP56, TFF3,
TMEM97, MCM4

Gene list: BRD-K41895714_AS-605240_MCF10A_24_h_3.33_um
